BRD-K83972459_JWE-035_HA1E_24_h_0.04_um
Homo sapiens, Harmonizome dataset LINCS L1000 CMAP Signatures of Differentially Expressed Genes for Small Molecules

Set type: small molecule perturbation
Association: gene-small molecule associations by differential expression of gene following small molecule perturbation
Measurement: gene expression by L1000 assay

Increased expression (27):
FST, ALDH3B2, MAF, ABCC5, CHST15, TM9SF3, NR1H2, JCHAIN, ZNF274, CELF2, CD36, 1060P11.3, NID1, PAEP, PVALB, PI3, PDZK1IP1, HSP90AA1, MDFIC, SLC6A14, FOXJ3, EIF5A, TRIM22, EGFR, GRAMD2B,
TMT1A, SCGB2A2

Decreased expression (40):
ADH5 AGTR1 APOD AREG ATF5 BEX1 CD58 COL3A1 CST1 CXCL14 DES DKK1 ENOSF1 FBN2 HOPX IGFBP2 ITGAM ITGB2 LMO2 MXRA7 MYBPC1 NEB NPY PDE4B PLCB1
POSTN PRAME PRPF4 RFTN1 RGS5 RRAGD SEL1L3 SLC16A6 SLC27A2 SPRED2 SRGN SULF1 TSPYL5 TYROBP ZIC1
